SETDB1 KD THP1 HUMAN GSE103409 SGRNA9DAY4 RNASEQ UP
Homo sapiens, ChEA3 benchmark signatures

Content: genes that go up after a single transcription factor is knocked out, knocked down or overexpressed (GEO study)

Genes (460):
IQGAP1, TOP2B, STAT1, CANX, GOLGA8N, ANAPC5, CAPRIN1, RBM39, BCLAF1, CCAR2, ASPM, EEF2, ILF3, PSMD3, SYMPK, BUB1, TUFM, LAPTM5, NPM1, DDX54, PRKDC, PARP1, RPL6, PIK3CD, UBA1,
TCP1, TDRD7, GAPDH, RPL11, IFIT3, SF3B2, ACTN1, PRPF8, TENT5A, PRPF6, SPAG5, BMI1, RPL7L1, ENO1, HNRNPA2B1, CCT7, PRAME, MYB, STAT2, HSPD1, UBE2D3, GCN1, SIGLEC1, TRA2B, RPL18,
RPL37A, SYK, HSP90B1, ZMPSTE24, HNRNPA1, MCM5, HNRNPA3, GMIP, ABCA2, MOV10, RPS27A, SUN2, MRC2, RPSA, DDX3Y, RPL23, APLP2, IPO7, PTBP1, TRIP12, CITED4, RPL5, CCT4, HADHA, RPS18,
YWHAG, GTF2I, WAPL, POLD1, BOP1, PIEZO1, IMPDH2, SATB1, MEF2D, TXNIP, CBX3, EDEM3, KIFC1, CUL1, SLC16A3, RPS2, CNOT1, VCP, ACTR2, RPL29, RPS13, TAF7, SMARCA5, LAP3, KMT2D,
DNAJA1, WDR1, RPL31, NACA, PRTN3, CD164, VARS1, RPS8, DDX3X, NCAPD3, STIP1, EIF4A1, RBM25, LYZ, TRIM28, TIMELESS, HNRNPAB, SLC25A21, XRCC6, EIF4G1, RANBP2, RPS10, RABL6, SON, EXOC7,
HNRNPU, LRPPRC, ZNF684, NOMO2, UBA52, CLTC, CTNNB1, PLK1, GGA2, RPL8, FAU, NOTCH2, JMJD1C, CAT, PPP2CA, RNPS1, UBR5, BAZ1A, SUPT16H, KMT2B, BAHCC1, RAN, CCT5, PLXNB2, BLTP2,
MTDH, TOP2A, MAT2A, NUP210, ITGA5, SAFB, TTC7A, ZFP69, SRSF1, FOXJ3, CHD4, ATP5F1B, RPS11, RPS23, GOLGA8A, HNRNPF, CENPF, FUT4, MS4A6A, EIF6, PUF60, EIF5, EIF3L, HSPA5, PARP8,
RPL4, DDX39B, RPL30, EIF3K, GFI1, CCNB1, LYST, SIPA1, UBA7, NONO, DHX30, GSE1, SPEN, MYO15B, HCFC1, TIAL1, NCKAP1L, SF3A1, RBM8A, DGKZ, UBR4, P3H1, EEF1B2, ELOF1, LZTS2,
RPL9P8, RPL18A, RPAP2, PHIP, HNRNPK, SNRNP200, RPL35, RACK1, CARD9, SCRIB, DDX17, MCL1, PPP6R1, GPX1, KIF5B, SLC2A1, EIF3E, AP3D1, RPL41, UBE2L6, KIF22, ZNF117, ADAR, SERBP1, IRF8,
TONSL, RPS3A, UHRF1, U2AF1, RPL26, SMC1A, COLGALT1, TUBB4B, SUGP2, SUPT6H, DDX60L, RPS3, BCOR, GRK2, UQCRC1, MX1, DHX9, SYNCRIP, UBTF, PRMT1, RPS15, ITPR1, RPL27, PAICS, OAS3,
RPS6, TMPO, PLPPR3, SRSF7, ACIN1, IARS2, CA2, DENND4B, SLC25A3, IFIT1, MLEC, HUWE1, LDHB, RPL7, ARHGEF2, COX4I1, MKI67, RPL13A, PNISR, IGF2R, PSMD2, SFPQ, NUP205, SESN3, CMPK2,
EMILIN2, WDFY4, HNRNPL, RPS20, EIF3D, PARP14, SAMD9L, HSPA9, FUS, GSPT1, RET, HSPH1, KDM4A, RPL28, PSMD4, NASP, TRIM56, PSMB10, IL6R, ATAD2, PRRC2A, SRRM2, KDM3B, MCM4, RPS5,
ACTG1, SMG1, OAS2, ISG15, CD63, XRCC5, SMN1, CCT3, ANO6, DYNC1H1, PNPT1, CPSF1, NDUFB9, CCAR1, GAS6, HP1BP3, CTPS1, RPS19, RPS15A, SZT2, SLC38A10, SRGAP3, CSE1L, RAD21, PARP9,
RUVBL2, CCT6A, CEP170, RPS25, ZC3H11A, RPL21, HSP90AB1, WNK1, G3BP2, REXO1L1P, DOCK8, BTN3A3, DDX5, PRRC2C, CTSZ, EDEM1, RPS14, WDFY1, RPS4X, PPY, MDH2, SMARCA4, NKTR, UBB, MYO1F,
SF3B1, MT-CO2, HSPA8, ARID1A, TLN1, CDC50A, EIF4B, FOXD1, ACTR3, SHOX2, TPT1, EIF4G3, HSP90AA1, STXBP2, DDX39A, TNPO1, RPS16, SMC4, COX7A2, CITED2, BRI3BP, SEC16A, ST14, EEF1A1, CLSTN1,
RPS27, RPL23A, GDI2, XPO1, POLE, RPL37, RPL7A, MCM6, EEF1G, NUCLEOLIN, SCAF11, MBNL1, MDN1, PTPN7, PA2G4, RPL36AL, SRSF3, RPS17, CAPN15, RPL3, ARHGAP11A, SAMHD1, SP110, DNMT1, HMGB1,
SRSF10, RPL10A, RPL17, TNRC18, YY1, POLR2B, IFIT2, MX2, H3-3B, ATP5F1A, ZNF207, CYBA, SRSF2, RNF213, BRD2, MT-CO1, EIF4G2, EMC10, CYC1, CEBPA, HSPA4, NNT, EXO5, MCM3, CDC20,
NOMO1, HNRNPH1, EIF3B, KPNA2, RPS24, HNRNPD, CSDE1, KIAA0930, AUP1, RPL27A, MCM7, EWSR1, MT-CO3, PABPC4, DHX15, TPR, SLC25A6, MATR3, RPL14, NFYC, UNC93B1, PSMB8, P2RY8, PML, ZFR,
LMNA, UQCRB, RPL19, ATP2A2, AHCTF1, DNTTIP2, PHF10, EIF3C, DDX24, XRN2
